Organism: Homo sapiens
Source: Harmonizome dataset LINCS L1000 CMAP Chemical Perturbation Consensus Signatures
Set type: small molecule perturbation
Association: gene-small molecule associations by differential expression of gene following small molecule perturbation
Measurement: gene expression by L1000 assay

Increased expression (182):
NMB, POFUT2, SULT1A2, DGKD, TNFSF13, MTMR14, PLCH1, SULT1A1, MYL1, USP11, MAGED1, GTPBP1, CIB1, BCR, GORASP1, TIMP4, RGS16, HGSNAT, MSX1, ARMCX6, CS, ZNF280A, SOD1, PRAF2, CASP9,
SLC25A1, UCHL1, RPS11, APBA2, POLR2L, AHCYL2, WBP1L, WDR37, TERF2, CSNK1D, UST, CLSTN1, SYT17, CA8, TPCN1, FKBP4, NINL, SLC26A10P, RNF40, STX4, TSC2, ATG2A, DCTN2, EGLN1, GALNT12,
RPH3AL, PLTP, WDR59, TENT5A, MTCH1, POLR2C, MIR9-1HG, ATP6V1F, ELOA, PGD, VPS4A, EDA, CSF1, QSOX1, VPS35L, DRC9, ZSWIM8, RALY, NCAM1, MCOLN3, IQCK, CD83, BMX, SLC9A5, GTF3C1,
CAMP, CPD, STXBP1, ANKZF1, OS9, PMP22, SLC35A2, ARHGAP17, ATP13A1, B4GALT3, CD6, TPST2, WDR19, TADA3, LSS, PPME1, ZC3H12A, SPX, PRKAA2, PLAUR, DCP1A, TMEM255A, RAP1GAP, SF3B2, ABCB7,
PDK3, APOBEC1, RHAG, MARCKSL1, CAPG, ARHGEF7, ADCY8, H1-6, H2AX, STIP1, RHOF, USP9X, GSPT1, PLPP3, SOCS1, FAM117A, USP47, CRYAB, GLA, FCGBP, MLF2, MNX1, WAS, TFIP11, USP21,
LRCH3, MAP3K8, PHLPP1, WIPI2, FAM53B, M6PR, FAXDC2, FYN, USP36, RPL34, GSDMB, CCL17, MATCAP2, ALOX5AP, ATP6V0E2, ARL2, CLDN5, NPHP4, SALL1, SLC16A4, CFAP45, CRY2, MAPK1, DUOX2, KCNJ16,
NHERF1, PDK2, FAM184A, TNXB, SFXN3, NDRG3, ZNF862, RNFT2, FOXO3, PRKRIP1, KLRC3, ADGRG3, IFT122, UBA1, GPKOW, ALPK3, SCMH1, HINFP, CLTA, SMURF1, ZDHHC18, UBE2L3, SH2D1A, OGFOD2, NDUFB11,
ALDH2, UBXN1, STARD3, G6PD, COX8A, TATDN2, PIK3IP1

Decreased expression (280):
ATG3 CETN3 UPB1 PEX5L SUCLA2 GPR88 TES CFHR5 SH3TC2 APCS PSMD5 MTX2 PLG PTH2R PRR15L KNG1 CRHBP FETUB UFM1 MTERF3 TFAP2A F9 KCNA1 DKK2 AFM
ITIH1 SLC24A2 ALDH1B1 PRND FUT1 KRT23 HNRNPH3 PCDH8 TSSK2 DUSP11 FKTN DPYS AADAC GPALPP1 ALG5 AKAP11 C8G DCHS1 PON1 MEST NPR3 TNFRSF8 ANGPTL3 NEK3 ATXN3L
PDHA2 GSTA1 PCDH7 ODF1 CAPZA1 MBL2 SCN8A PPT1 NRG1 ATP5PB GFOD1 OR2H1 SPOCK3 LECT2 TDP2 STARD13 ALLC SRY SET SRP9 TAF2 RFC3 TSHZ2 UBE2D2 SLC25A32
HPR GPR87 ATRNL1 HAO1 PKD1L1-AS1 CHRM3 TIMM17A ADH5 MRPS31 ADGRA2 STK10 PAGE4 CFHR4 SOCS2 TMEM35A FBXW2 MRPL16 KLKB1 TFR2 NTAQ1 TTPA FHOD3 MRPL41 CPN2 GDF10
ASPA LSP1 CACNA2D3 GABRR1 CYP4F2 TRPC3 SLC35A5 CDH7 ARTN GRM7 COPS5 ASCC3 SP4 SLC13A4 LILRA1 ELAVL2 ARMC1 NOD2 CHODL AGXT SLC8A1 ACRV1 ADAM23 MMADHC KHDRBS2
CBX2 GML SLAMF7 RBFOX1 HNRNPR CPB2 NUP37 PDZD2 CYP4A11 NDUFA8 PCGF3 UBQLN3 PTGER3 THBS1 CALD1 PLXNC1 ADRA1D PRRG3 HTR1F HOXD1 CHRM5 ALPP HNRNPK CTNNA3 FRMPD1
SP140 TBL1XR1 PHF24 GAS2 SDC1 RTN2 ADARB2 EIF3J AFDN-DT PCDHB8 EPPK1 TREX2 LDB2 FASTKD2 NEDD4 WDR3 CDH8 FTCD ADH1B GFRA4 SEH1L TCP11 SERPINC1 PPP1CB TERF1
TNNI3K ABCA6 ISOC1 SLC6A3 PAX1 PRKCE OTC LENEP WNT3 HSD17B1 RDH14 HOXA4 CLDN11 C8B CDH18 CYP3A7 CYP2J2 KLK8 MAT2B AASDHPPT EIF2S1 CAMK1G MUC16 MYDGF KLK7
BHMT ENTPD5 HSD17B6 THOC7 HTR3B SIGLEC9 DHFR AOX1 SULT2A1 ABCB4 GCNT4 SCN10A TDO2 HSF2BP LRTM1 KLK6 RASL12 G6PC1 PPIP5K2 SLC38A4 GJA5 IL36RN HTR2C NFYB KCNB2
EPN3 CYP2U1 POPDC2 PSMA2 SNCG SLC10A1 GLYAT CHD2 MTIF2 FASTKD3 SNAI2 GAS8-AS1 SLCO1B1 SUPT20H F13B LRRC8D DHODH SOHLH2 RNF32 AMACR RS1 EFNA2 TARS2 C1GALT1C1 PRKACA
FCN2 LGALS14 IVL CALB1 PFKFB1 PRM1 HIGD1A C1QBP TMPO TMBIM4 TSBP1 CCIN DLGAP2 PIEZO2 MRPS30 ACTL7A MRPL24 MOB1A RNASEH1 TRIM22 NAT8B DSC1 BAAT STXBP5L KLK10
ADAM20 RIMS1 MGAT2 SLC22A8 CSNK1G1

Set: BRD-K05939258
